Genes Down-Regulated In Neuro2a Htt72Q-ni Vs Htt25Q-ni PMID28743452
Mus musculus, Enrichr library HDSigDB Mouse 2021

Study: PMID:28743452
Set type: gene signatures collected for Huntington's disease research
Resource: https://www.hdinhd.org/

Genes (1187):
Aak1, Aatf, Abcb10, Abcb8, Abcb9, Abcd3, Abce1, Abhd13, Abitram, Ablim1, Acaca, Acadm, Acat1, Actr3b, Acyp1, Adam12, Adamts10, Adarb1, Adat1, Adcyap1r1, Adgra3, Adgrl1, Adgrl2, Adnp, Agbl3,
Agrn, Aida, Aifm1, Akap8, Alg10, Alg6, Alg8, Alms1, Amd1, Ammecr1, Ampd2, Anapc15-ps, Ankle1, Ankrd10, Ankrd12, Ankrd13c, Ankrd27, Ankrd39, Ankrd49, Anln, Anp32e, Aoc2, Ap1s2, Ap4s1, Ap5z1,
Apoe, Arfrp1, Arglu1, Arhgap19, Arhgap26, Arhgap45, Arhgef12, Arid3a, Armc1, Asf1b, Aspm, Asz1, Atad2, Atad2b, Atad3a, Atad5, Atm, Atp10d, Atp11c, Atp1b2, Atp2c1, Atp8a1, Atrnl1, Atrx, Aurka,
Avl9, Azi2, B4galnt4, Bard1, Baz1b, Bcan, Bcap29, Bcl2l2, Bclaf1, Bclaf3, Bdh1, Bdp1, Bend3, Bend4, Bend7, Birc5, Birc6, Blm, Bmi1, Bmpr2, Bnip2, Bora, Bpnt1, Bpnt2, Brca1,
Brca2, Brd9, Brf1, Brms1l, Brwd1, Bsn, Btbd1, Bub1, Bzw1, Bzw2, C1ql1, Caap1, Cabp1, Cacybp, Cad, Camk4, Capn6, Card6, Carmil3, Casp8ap2, Cbfa2t3, Cbx3, Cbx5, Ccdc14, Ccdc167,
Ccdc88a, Ccdc90b, Ccdc97, Cchcr1, Ccna2, Ccnb1, Ccnc, Ccne1, Ccng1, Cct6a, Cd2bp2, Cd84, Cd9, Cdan1, Cdc123, Cdc16, Cdc23, Cdc25a, Cdc25c, Cdc42bpb, Cdc6, Cdc7, Cdca3, Cdca7, Cdk10,
Cdk13, Cdk2, Cdk2ap1rt, Cdk8, Cdkl1, Celf1, Celf3, Celsr3, Cenpa, Cenpe, Cenpf, Cenph, Cenpi, Cenpk, Cenpl, Cenpm, Cenpn, Cenpu, Cenpw, Cep128, Cep152, Cep192, Cep70, Cep76, Cep78,
Cep83, Cep97, Cers5, Cetn3, Cggbp1, Chaf1a, Chchd1, Chchd3, Chchd4, Chd9, Chek1, Chga, Chgb, Chml, Chordc1, Chrna3, Chrnb2, Chtf18, Chuk, Ciao2a, Cip2a, Cisd2, Ckap2, Cks2, Clasp2,
Clcn4, Clspn, Cluh, Cmpk1, Cmpk2, Cnbp, Cnga3, Cnr1, Cnst, Cntn3, Cntnap1, Col11a2, Col7a1, Cox20, Cpap, Cpeb2, Cplx1, Cpsf2, Cpsf6, Cpt1a, Creb1, Crebzf, Crocc, Crybg3, Cse1l,
Csgalnact2, Cspp1, Ctcf, Ctu2, Ctxn1, Cul1, Cyb5b, Cyb5r4, Cycs, Cyth3, Dazl, Dbf4, Dcaf17, Dck, Dctd, Dcun1d5, Ddx39b, Ddx5, Ddx56, Ddx6, Dek, Dennd6b, Depdc1b, Des, Dgcr8,
Dgkz, Dhfr, Dhodh, Dhx36, Dhx9, Diablo, Dicer1, Dido1, Dimt1, Dkc1, Dna2, Dnaaf2, Dnajc10, Dnajc9, Dnmt1, Dok4, Donson, Dpy19l1, Drosha, Dtl, Dtymk, Dus1l, Dus4l, Dut, Dzip1l,
Dzip3, E2f2, E2f3, E2f4, E2f8, Ebp, Ece2, Ect2, Eef1akmt1, Eef1e1, Efr3b, Eif1ax, Eif2ak2, Eif2s1, Eif4g2, Eif4g3, Eif5, Elavl1, Elavl2, Elavl4, Elovl6, Elp1, Emc8, Eml4, Eml5,
Eny2, Epb41l1, Erbin, Ercc6l, Ercc6l2, Ergic2, Erh, Eri1, Eri2, Erlin2, Ermard, Espl1, Esyt2, Etf1, Etnk1, Etv1, Etv6, Exo1, Exoc8, Exosc1, Ezh2, F7, F8, Fam111a, Fam193b,
Fam199x, Fam98a, Fam98b, Fanca, Fancb, Fancd2, Fanci, Fancm, Far1, Fat1, Fbn1, Fbxl20, Fbxo30, Fbxo5, Fbxo9, Fbxw7, Fen1, Fign, Fignl1, Fkbp3, Fkbp4, Flrt1, Flvcr1, Fmr1, Fndc10l,
Foxm1, Fra10ac1, Frmd4a, Fryl, Ftsj3, Fus, Fzd3, Gabrb3, Galnt7, Garnl3, Gart, Gatad1, Gbp2b, Gbp7, Gcn1, Gcsh, Gemin4, Gemin6, Gen1, Gfm1, Gfm2, Ggcx, Gigyf1, Glcci1, Gle1,
Gls, Gmfb, Gmnn, Gnpat, Golm1, Golt1b, Gpcpd1, Gpm6b, Gpr22, Greb1l, Gria2, Grid2ip, Grk3, Grk4, Gsdme, Gse1, Gspt1, Gstz1, Gtf2a2, Gtf2i, Gtf3c2, Gucy1a2, Gusb, Gxylt1, Gypc,
H2ax, Hacd3, Hadhb, Hand2, Hap1, Has3, Haspin, Haus3, Haus6, Hdgfl3, Heatr1, Heatr3, Hectd4, Hells, Helq, Helz2, Herc6, Hmgb1, Hmgb2, Hmgb3, Hmgn1, Hmgn2, Hmmr, Hnrnpa2b1, Hnrnpa3,
Hnrnpab, Hnrnpd, Hnrnpdl, Hnrnph1, Hnrnpll, Hnrnpu, Hpca, Hpf1, Hsd17b7, Hsp90aa1, Hspd1, Hsph1, Htatsf1, Htra2, Ibtk, Ica1, Ice2, Id4, Ide, Idh3a, Idi1-ps1, Iffo1, Ifitm2, Igip, Igsf9b,
Ikbkb, Immp1l, Impdh2, Incenp, Ing5, Inip, Insm1, Insyn1, Ints3, Ints6l, Ipo11, Iqgap2, Irak1, Ireb2, Irf7, Irf9, Irs1, Irs2, Isl1, Itga1, Itpa, Itpr1, Ivns1abp, Kat2b, Kbtbd8,
Kdm1b, Kif11, Kif14, Kif15, Kif18b, Kif20a, Kif20b, Kif23, Kif26a, Klhl17, Klhl42, Kmt2a, Kmt2b, Kmt2d, Kmt5c, Knl1, Knstrn, Kntc1, Kpna2, Kptn, Krabd3, Krcc1, Krit1, L2hgdh, L3mbtl2,
Lage3, Larp4, Larp7-ps, Ldah, Leng8, Letm1, Lgr5, Lime1, Lin28a, Lin28b, Lin7c, Lin9, Lix1, Lmnb1, Lmnb2, Lpar6, Lpcat3, Lpgat1, Lratd2, Lrif1, Lrig1, Lrp11, Lrpprc, Lrr1, Lrrc40,
Lrrc45, Lrrn3, Lrrn4, Lsm2, Lsm3, Lsm5, Lsm8, Luc7l2, Luc7l3, Luzp1, Mab21l2, Macrod2, Macroh2a1, Mad2l1, Magoh, Magohb, Mak16, Malat1, Man1a2, Man2a1, Man2c1, Map1b, Map3k7, Map4k2, Mapk12,
Marcks, Mark3, Mast1, Mastl, Matn4, Matr3, Mbnl1, Mbtps2, Mcm10, Mcm4, Mcm6, Mcmdc2, Mcph1, Mdc1, Mdn1, Med14, Memo1, Mettl1, Mettl14, Mettl5, Mex3a, Mga, Mgat2, Mical3, Mier1,
Miga1, Miga2, Mindy3, Mios, Mir17hg, Mis18bp1, Mitd1, Mki67, Mlec, Mllt6, Mmgt1, Mmp15, Mogs, Mphosph10, Mrgprb3, Mrpl11, Mrpl18, Mrpl20, Mrpl33, Mrpl41, Mrpl51, Msantd2, Msl1, Msl2, Mtcl2,
Mterf2, Mtf2, Mtfp1, Mthfd1, Mtmr1, Mtx3, Myb, Mybl2, Myef2l, Myo16, Myo19, Myo9b, Myt1l, Naa10, Naa15, Naa20, Naa40, Naa50, Nap1l1, Nasp, Nat10, Nat8l, Ncapd2, Ncapg2, Ncoa5,
Ncoa7, Ndc1, Ndor1, Ndst2, Ndufaf4, Ndufb1, Ndufs1, Nectin1, Nedd4, Nefh, Neil2, Neil3, Nek2, Nemf, Nfatc3, Nifk, Nipa2, Nnt, Noct, Nol10, Nol7, Nol8, Nol9, Nolc1, Nop2,
Nop56, Nop58, Nop9, Nova1, Npr1, Nrp1, Nrsn1, Nsd1, Nsl1, Ntn3, Nucks1, Nucleolin, Nudcd2, Nudt1, Nudt19, Nuf2, Nufip2, Nup133, Nup155, Nup205, Nup210, Nup85, Nusap1, Nxf3, Oas2,
Oas3, Odc1, Onecut2, Oprl1, Orc2, Orc6, Otud4, Otud6b, Oxct1, Pabpn1, Paf1, Paip1, Parp12, Parp14, Parp2, Parp9, Pask, Pbk, Pbx3, Pcdhac2, Pcf11, Pclaf, Pcnp, Pcnt, Pcsk6,
Pdcd11, Pdcd7, Pde5a, Pdp2, Pds5b, Pdss1, Pdzd8, Pdzk1, Pfas, Pgap1, Pgbd5, Phf20l1, Phf21b, Phip, Phkb, Phox2b, Phtf2, Pi4ka, Pidd1, Pif1, Pigm, Pign, Pigp, Pigw, Pimreg,
Pip5k1c, Pitpnm2, Pitrm1, Pkd2, Pkia, Plce1, Pld1, Plekha6, Plekha8, Plekhg2, Plekhg4, Plekhn1, Plk1, Plk4, Plxna3, Plxna4, Plxnc1, Pml, Pnisr, Pnma5, Pno1, Pnpla6, Pnpt1, Poc5, Poglut2,
Pola1, Pole, Pole2, Pole4, Polq, Polr1a, Polr1b, Polr1e, Polr2k, Polr3k, Pomgnt1, Pomt2, Ppa1, Ppat, Ppcdc, Ppfia2, Pphln1, Ppid, Ppig, Ppihl, Ppil1, Ppip5k2, Ppp1cc, Ppp1r14bl, Ppp1r15b,
Ppp1r26, Ppp1r7, Ppp1r9a, Ppp2r2d, Ppp4r3a, Pprc1, Prc1, Prdm2, Prdx3, Prim1, Prim2, Prkag2, Prkca, Prokr1, Prorp, Prpf19, Prpf39, Prpf4b, Prrt3, Prss33, Psip1, Psma3, Psma4, Psmc3ip, Psmd6,
Psme2, Psme3, Ptbp2, Ptcd3, Pten, Ptger1, Ptma, Ptprr, Pttg1, Purb, Pus10, Pus7, Pus7l, Pusl1, Pwwp2a, Pygo2, Racgap1, Rad51, Rad51ap1, Rai1, Ralgapa1, Ran, Ranbp2, Ranbp6, Rars2,
Rasa1, Rasa3, Rbbp6, Rbbp8, Rbfox1, Rbm10, Rbm25, Rbm26, Rbm28, Rbm3, Rbm6, Rbmx, Rcn2, Recql, Reep3, Resf1, Rexo5, Rfc5, Rflnb, Rfwd3, Rfx7, Rgmb, Rgs19, Rhbdd3, Rhbdl1,
Rhno1, Rhobtb3, Rif1, Rims2, Riox1, Rmnd1, Rnf168, Rnf170, Rnf213, Rnf7, Rnpc3, Rpa2, Rpa3, Rpap1, Rpf2, Rpp30, Rps6ka6, Rrm1, Rrm2, Rrp12, Rrp1b, Rrp8, Rrp9, Rsbn1l, Rsl1d1,
Rspry1, Rsrc1, Rtel1, Rtp4, Rwdd3, Rxrg, Ryr1, Sack1d, Sall2, Sall3, Samd9l, Samhd1, Sass6, Satb1, Satb2, Saxo6, Scai, Scfd1, Scfd2, Sclt1, Scoc, Scrib, Sdhaf2, Sec23ip, Selenoi,
Selenos, Selenot, Senp1, Senp2, Senp3, Septin2, Septin3, Septin7, Sertad4, Set, Setbp1, Setd7, Setdb1, Setdb2, Sez6, Sf3a3, Sfi1, Sfpq, Sfxn1, Sfxn2, Sfxn5, Sgpp1, Sh3rf1, Shcbp1, Shmt1,
Six4, Ska1, Ska2, Skida1, Skp2, Slc10a3, Slc10a4, Slc16a12, Slc18a2, Slc24a5, Slc25a10, Slc25a28, Slc25a37, Slc25a4, Slc25a5, Slc35b2, Slc35e1, Slc35e3, Slc4a3, Slc9a8, Slco3a1, Slit2, Smad5, Smarca5, Smarcad1,
Smarcd3, Smc2, Smc4, Smchd1, Smoc1, Smpd3, Sms, Snap25, Snapc4, Snrpd1, Snrpe, Snx25, Snx7, Son, Sox11, Sp100, Sp9, Spag5, Spc24, Spc25, Spcs3, Spdl1, Spen, Sppl2b, Srcap,
Srgap2, Srrm3, Srsf1, Srsf10, Srsf2, Srsf3, Srsf5, Srsf6, Srsf7, Srsf9, Ssb, Ssbp1, St18, Stag1, Stard7, Stat1, Stk35, Ston2, Stox2, Strn3, Sub1, Sumo1, Sumo2, Surf2, Susd5,
Suv39h2, Swi5, Syncrip, Syne2, Syt6, Szt2, Tacc1, Tacc3, Tada1, Tamm41, Taok2, Tardbp, Tasor, Tasor2, Tbx2, Tbx20, Tcerg1, Tcerg1l, Tcf19, Tcof1, Tead1, Tecpr2, Tedc2, Tenm3, Tert,
Tex13b, Tex30, Tex9, Tfdp1, Thada, Thbs3, Thg1l, Thoc1, Thoc2l, Tia1, Tial1, Timcc, Timeless, Timm17a, Timm9, Tinf2, Tipin, Tk1, Tlnrd1, Tm7sf2, Tmed5, Tmed7, Tmem129, Tmem131l, Tmem132a,
Tmem164, Tmem18, Tmem184c, Tmem230, Tmem267, Tmem33, Tmod2, Tmpo, Tmx1, Tmx2, Tnrc18, Tomm20, Tomm22, Tonsl, Top1, Top2a, Topbp1, Tor1b, Tra2a, Tra2b, Traf3, Traip, Trappc13, Trim11, Trim2,
Trim21, Trim39, Trim59, Trim67, Trim68, Trip13, Trip6, Trmt6, Trmt61a, Trnt1, Tro, Trps1, Trub1, Trub2, Tsen54, Tsfm, Tspan13, Tsr1, Ttc13, Ttc14, Ttc8, Ttf2, Ttk, Ttll3, Tub,
Tubgcp6, Tug1, Twf1, Tyms, Uaca, Uba7, Ube2c, Ube2e3, Ube2n, Ube2v2, Ube4a, Ublcp1, Ubn2, Ubp1, Ubr1, Uchl5, Uggt1, Uggt2, Umps, Unc5c, Unc79, Unkl, Upf1, Upf3b, Uqcc1,
Uqcrfs1, Uqcrh, Usp1, Usp10, Usp14, Usp16, Usp18, Usp38, Usp48, Utp20, Uvssa, Vbp1, Vcan, Vegfd, Vma21, Vrk1, Vwa8, Wdhd1, Wdr3, Wdr62, Wdr76, Wdr77, Wdr90, Xaf1, Xist,
Xkr5, Xkr7, Xpo1, Xrcc2, Xrcc3, Yeats4, Ythdf3, Yy2, Zbed3, Zbed4, Zbtb26, Zbtb5, Zbtb6, Zc3h11a, Zc3hav1l, Zcchc12, Zcchc14, Zcchc2, Zdbf2, Zdhhc2, Zdhhc20, Zdhhc6, Zfc3h1, Zfhx3, Zfhx4,
Zfp57, Zfp62, Zfp91, Zfta, Zgrf1, Zhx1, Zik1, Zkscan1, Zkscan2, Zmynd11, Zw10, Zwilch
